# sirolimus-5567

Organism: Homo sapiens
Source: Harmonizome dataset CMAP Signatures of Differentially Expressed Genes for Small Molecules
Set type: small molecule perturbation
Association: gene-small molecule associations by differential expression of gene following small molecule perturbation
Measurement: gene expression by microarray

Increased expression (100):
- AAK1 (AP2 associated kinase 1)
- ACACB (acetyl-CoA carboxylase beta)
- ADAM12 (ADAM metallopeptidase domain 12)
- AKR1B1 (aldo-keto reductase family 1 member B)
- APC (APC regulator of Wnt signaling pathway)
- ATP6AP2 (ATPase H+ transporting accessory protein 2)
- BCL6 (BCL6 transcription repressor)
- BIN1 (bridging integrator 1)
- BLNK (B cell linker)
- CAMK1D (calcium/calmodulin dependent protein kinase ID)
- CARTPT (CART prepropeptide)
- CASP2 (caspase 2)
- CCDC181 (coiled-coil domain containing 181)
- CCDC70 (coiled-coil domain containing 70)
- CCL23 (C-C motif chemokine ligand 23)
- CCNG2 (cyclin G2)
- CD300A (CD300a molecule)
- CENPO (centromere protein O)
- CIITA (class II major histocompatibility complex transactivator)
- CLBA1 (clathrin binding box of aftiphilin containing 1)
- CLDN1 (claudin 1)
- CLUL1 (clusterin like 1)
- CNTNAP2 (contactin associated protein 2)
- COQ8A (coenzyme Q8A)
- DNAJC4 (DnaJ heat shock protein family (Hsp40) member C4)
- EHD2 (EH domain containing 2)
- ELAVL2 (ELAV like RNA binding protein 2)
- ENPP2 (ectonucleotide pyrophosphatase/phosphodiesterase 2)
- EXOSC1 (exosome component 1)
- EXT1 (exostosin glycosyltransferase 1)
- FAXDC2 (fatty acid hydroxylase domain containing 2)
- FCER1A (Fc epsilon receptor Ia)
- FCMR (Fc mu receptor)
- GABRR2 (gamma-aminobutyric acid type A receptor subunit rho2)
- GLYR1 (glyoxylate reductase 1 homolog)
- GNAS (GNAS complex locus)
- GPR143 (G protein-coupled receptor 143)
- HAP1 (huntingtin associated protein 1)
- HCN2 (hyperpolarization activated cyclic nucleotide gated potassium and sodium channel 2)
- HEG1 (heart development protein with EGF like domains 1)
- HHAT (hedgehog acyltransferase)
- HIVEP3 (HIVEP zinc finger 3)
- HLA-G (major histocompatibility complex, class I, G)
- HOXA7 (homeobox A7)
- ING4 (inhibitor of growth family member 4)
- IQCK (IQ motif containing K)
- KLHL24 (kelch like family member 24)
- KRT20 (keratin 20)
- LAMA4 (laminin subunit alpha 4)
- LIF (LIF interleukin 6 family cytokine)
- MAFF (MAF bZIP transcription factor F)
- MATN1 (matrilin 1)
- MEP1B (meprin A subunit beta)
- MUC3B (mucin 3B, cell surface associated)
- MXD3 (MAX dimerization protein 3)
- N4BP3 (NEDD4 binding protein 3)
- NDUFA2 (NADH:ubiquinone oxidoreductase subunit A2)
- NEU3 (neuraminidase 3)
- NOX3 (NADPH oxidase 3)
- NR4A2 (nuclear receptor subfamily 4 group A member 2)
- ODAD2 (outer dynein arm docking complex subunit 2)
- ORAI2 (ORAI calcium release-activated calcium modulator 2)
- PBXIP1 (PBX homeobox interacting protein 1)
- PDCD6 (programmed cell death 6)
- PDLIM3 (PDZ and LIM domain 3)
- PLD1 (phospholipase D1)
- POU2F2 (POU class 2 homeobox 2)
- PRB3 (proline rich protein BstNI subfamily 3)
- PSD4 (pleckstrin and Sec7 domain containing 4)
- S100A13 (S100 calcium binding protein A13)
- SEMA4A (semaphorin 4A)
- SLC22A17 (solute carrier family 22 member 17)
- SLC35A2 (solute carrier family 35 member A2)
- SLC49A3 (solute carrier family 49 member 3)
- SLC7A8 (solute carrier family 7 member 8)
- SP100 (SP100 nuclear body protein)
- SPINK1 (serine peptidase inhibitor Kazal type 1)
- SPTBN5 (spectrin beta, non-erythrocytic 5)
- STEAP4 (STEAP4 metalloreductase)
- STMN4 (stathmin 4)
- STON1 (stonin 1)
- SVEP1 (sushi, von Willebrand factor type A, EGF and pentraxin domain containing 1)
- TFAP2B (transcription factor AP-2 beta)
- TNFRSF11B (TNF receptor superfamily member 11b)
- TNFSF10 (TNF superfamily member 10)
- TPMT (thiopurine S-methyltransferase)
- TREX1 (three prime repair exonuclease 1)
- TRIM10 (tripartite motif containing 10)
- TRPM2 (transient receptor potential cation channel subfamily M member 2)
- TSPAN9 (tetraspanin 9)
- TTC38 (tetratricopeptide repeat domain 38)
- TTLL1 (TTL family tubulin polyglutamylase complex subunit L1)
- TXNIP (thioredoxin interacting protein)
- ZFTRAF1 (zinc finger TRAF-type and ring finger containing 1)
- ZNF224 (zinc finger protein 224)
- ZNF3 (zinc finger protein 3)
- ZNF329 (zinc finger protein 329)
- ZNF750 (zinc finger protein 750)
- ZNF76 (zinc finger protein 76)
- ZZEF1 (zinc finger ZZ-type and EF-hand domain containing 1)

Decreased expression (100):
ABL2, MAPKBP1, PIP5K1A, TMEM39B, ONECUT2, FLRT3, GAMT, CEP85, GTF2A1, PTDSS2, FAM204A, EXD3, CRY2, SDC3, FADS2, CTPS1, RGS2, HNRNPA3P1, ZNF573, HTR1E, TRPM4, ZDHHC14, ZNF675, ALPK1, THRAP3,
TGFBRAP1, SCD5, GBP2, DGKE, HS3ST3A1, TCTN2, CLEC16A, RSPH14, OSGIN1, NOTCH1, B3GNT3, LZTS3, RAB30, VASP, DNMT3A, RGS19, HPS6, SPATA2L, NOP2, HOXB2, LRP5L, NFAT5, SLC12A9, PLA2G3, RNF126P1,
IFT54, PER3, LOC157562, EVPL, GLI3, TMEM121, FUT1, STX1A, ZNF350, WDR76, OLFML2A, WLS, FAM30A, IFRD1, HCFC1, KIAA0319L, KLRG1, PPAN, CHAC1, SLC4A2, TMEM242, SNHG3, H4C4, CDC42EP1, P2RY2,
DUSP8, IGFBP6, IL4R, ZBTB6, FBXW7, TOE1, PTPN9, KCTD7, ABCA12, UPK2, RPS6KA4, PRMT7, BAX, MMP15, TMEM120B, ZBTB22, MUC3A, ACTR3B, FOSL1, F3, HAUS6, MIR22HG, ZNF747, PRR4, HMOX1
